Organism: Homo sapiens
Source: Harmonizome dataset CM4AI KOLF21J CRISPRi Gene Perturbation Atlas
Set type: gene perturbation
Association: gene-gene perturbation associations by differential expression of gene A following perturbation of gene B
Measurement: gene expression by RNA-seq

Increased expression (243):
MAGEB1, IL11RA, HTR6, SLC6A1, RXFP3, CAMP, TSGA13, PGBDF, SLC25A41, VSTM2A, OR2AG1, LRRC55, MYBPHL, SRMS, CCDC17, PCDHB11, KLHL33, IL12RB1, RNPEPL1, MEP1B, PIGB, RNF17, SLC6A18, CD5, INHBB,
UCP3, PAX9, GMFG, ANO3, CLEC5A, YY2, LONRF2, NPIPA2, IL2RB, OVCH2, ITIH6, CFAP54, IL18R1, TDRD6, F7, PAX5, SLC22A13, C6orf58, SIGLEC5, SFXN3, ADAD2, SLC39A2, SLC39A1, ANKRD34A, TNFAIP6,
NOTUM, LHX6, SPMAP2L, LOC112694756, GPX2, PNLIPRP2, PNLIPRP3, PLN, RHCE, POM121L2, KRT80, FOXN4, TMPRSS6, CYP4F8, H2BC12, RTL9, CIMIP2C, FAM240C, C1orf232, CIMAP1D, H3C14, SMIM31, MYMK, TMEM272, GLYATL1B,
MAJIN, FLACC1, TSPAN1, GATA1, ARMS2, SLC12A5, RASAL3, APOBEC4, PGC, BHLHA9, SCRT2, OR2AT4, TMEM235, PEX12, TNFRSF19, EXOC3L1, SBSN, SYT15, MROH5, LTF, DLK1, NPIPB7, STARD6, ARHGAP15, CHEK1,
C7orf57, RGS21, PGLYRP1, IRF5, LRRC32, AQP2, CXCR4, MKRN3, ERICH6B, KCNF1, SLC6A13, MAB21L1, IRGM, CCDC27, DRD3, PCDH19, BTNL8, BTNL2, UBQLNL, ALAS2, PCDHGB5, LRCOL1, FOXH1, FNDC1, LRRC43,
TSNAXIP1, CLIC5, ART1, OR56A4, NLRC5, RGCC, CATIP, HMGB4, MYADML2, ERVV-1, ABLIM3, POU4F3, CASQ1, LAMB3, TTC22, MB, EVI2A, TMEM165, CSDC2, FAT2, DAW1, ZFP92, NTF4, ILDR2, SAMD5,
MAPKAPK5, CFAP61, AMH, LRRC3, PDCD1LG2, NR5A1, SDS, UPK1B, FRMPD2, SLC24A5, CROCC2, SLITRK1, EYA4, IRX5, RERGL, ASCL5, TMEM88, STOML3, FOXP3, LRRC38, MYOZ2, COL12A1, SDSL, BPIFC, ARL11,
OR14K1, ERMN, KCNJ10, GABRR2, DOC2B, MAGEB17, IL23A, RASGRF2, RBP4, CSPG4, ABRA, LRFN5, PRKAR1A, IFT140, YIPF4, PIEZO1, SLMAP, PDZD11, LGALS1, LRCH2, IGFBP5, NCKAP1, TMBIM1, SRRM1, CDK14,
ESRP1, RNF150, RAB40B, SMCHD1, PER1, SEPSECS, ANAPC11, TNPO2, CTDP1, KCNH4, MTERF3, LIN54, CROCC, IQCB1, AXIN2, TTF2, ANO6, CNOT9, KCNN3, SACK1F, CDK18, GDE1, NFIB, HBEGF, C16orf96,
PDCD7, PAPPA, MINK1, TNPO1, FASTKD2, MOB1B, ZNF724, E2F7, ARAP3, TRMT44, RIF1, TEDC2, PLEC, RAP2C, ENTPD6, ARF4, ERCC8, PRXL2B

Decreased expression (115):
TNMD, LGR6, SYCE3, MOGAT1, BAAT, SIRT1, CPT1B, TMEM151B, MYRF, LGALS9, CHRNB1, FLNC, PLAGL1, C16orf54, CD36, FLT4, EMCN, MIF4GD, MYL3, KHNYN, DHX58, PARP9, SLC9A2, KCND1, BDKRB2,
CYP2C8, DUSP9, ADPRHL1, MAN1C1, UCMA, SLC45A3, NR1I2, KIRREL2, ZCWPW1, CCDC14, ACMSD, AMBP, PVALEF, GAPDHS, CBLN1, TEKTIP1, SULT2B1, MATN4, SLC14A1, EFCAB9, LRRIQ3, F2RL2, SIGIRR, UBXN2B, PLEKHN1,
ZCCHC18, DMRTA1, LYPD1, MOB4, DPH1, CCNI2, FBXO30, LPAR6, C17orf78, PRAM1, DNAH1, RHBG, SHISA3, FSTL3, CBR3, NDUFAF3, SLC27A1, ARL4D, ASB6, SPDYE18, H1-10, HS3ST2, TMEM150A, ZNF502, SHISA4,
TEPSIN, ZNF595, TMEM44, TLCD3B, PNRC1, COA4, LPCAT2, ZNF48, CD99, MADCAM1, ASAP3, SSPN, BCL9L, BRI3, RAB35, ZC3H18, NUMBL, C7orf78, UBE2I, CDH7, PLA2G6, CLCN2, ARHGEF35, FAXDC2, SLC7A8,
SLC25A17, EIF4EBP1, SYNGAP1, KLHDC10, ZNF670, H2AC16, TNFSF11, PTPDC1, NR5A2, ARL3, AFDN, SKIC2, LCA5, SLC25A10, ZNF782

Gene set: NLE1
notchless homolog 1 (Drosophila).  (NCBI Entrez Gene Database, 54475)
